MIR122 KO mouse GSE31453 sample 2408
Mus musculus, Enrichr library Gene Perturbations from GEO

Study: GSE31453
Set type: genes differentially expressed after knockdown, knockout, mutation or overexpression of the named gene
Resource: http://www.ncbi.nlm.nih.gov/geo/

Up-regulated or higher (419):
Rundc3b Tmem45b Cda Slc24a3 Mndal AI132709 Tff3 Amn Ddit4 Ppic Sybu Tuba8 Evi2b Gprc5b Bex1 Plgrkt Eps8l3 Rsad2 Tlr2 Tgm2 Tmem86a Cd36 H2-Ab1 Ms4a4c Osbpl3
Bhlhb9 Ttc39a Wfdc2 Ang Kctd17 Irak3 Ifi209 LOC100038947 Icam1 Ifi27l2b Lyz2 Wfdc15b Ltb Csprs Tm4sf4 Fabp4 Btla Sdcbp2 Gpr31b Pakap Aco2 Nupr1 Tnfaip3 Lgals3bp Mgp
Atp10d Plscr1 Tgtp1 Akr1b7 Rdh9 H3c15 Gm19966 Elf3 Afp Cbr1 Krt20 Tnfaip6 Cxcr4 Prom1 Cers6 Ren1 Calml4 Ifit3 Il33 Abcc4 Tceal8 H2-Aa Gm7334 Ccr2 Slc18b1
Cav1 Pcolce Cd72 Cyp4a10 Pou2af1 Otud1 Plat Hk2 Mcrs1 Lrp11 Mmp13 Timp1 Frmd4a Ptgds H2-DMb1 Inhbb Capg Tor4a Cfd 1200016E24RIK Aldoa Ly86 Cd74 Sbsn Adrb2
Hycc1 Ifi27l2a Plac8 Cyp4f16 Lgals1 Gbp2 Isg20 Tpm4 Mlkl Abhd2 Psat1 Usp18 Ptpn22 Tlr1 Slc5a1 Slpi Cnksr1 Gpx3 Hjv Tnip1 D17H6S56E-5 Casp12 Ifi205 Gstm2 Ccl5
Mmp12 Klrd1 Lyve1 Tmem184a Ifi44 H2-Eb1 Relb Cd48 Ajuba Cd68 Synpo Actg1 Tinag Cidec Mfsd2a Trim47 Sprr1a Myo15b Egln3 Stap1 Frzb Rhoc Blnk Exoc3l4 Adgrg1
Myadm Gpat3 Samd9l Camk2b Saa3 Mtmr11 Itga8 Neat1 Fstl1 Syt14 Gbp6 Trim30d Scara3 B4galt6 Clec4a2 Cdhr2 Entpd2 Btc Slc11a1 Tmem45a Mpzl1 Serpine1 Cx3cr1 Krt18 Rec8
Ms4a6b Ccl20 Tnfrsf12a Cd9 Tspan8 Cd52 Ccnd1 Snai2 Cxcl2 Fcer1g Slamf9 Sult2a2 Thbs1 Crybg2 Tmem50b Acot3 Slc25a24 Tmsb10 Enc1 Gm8615 P4ha1 Ccl2 Esm1 Wfdc3 Fst
Dnase1 Arhgap11a Trim30a S100a11 Ccdc120 Col1a1 Guca2a Ms4a7 Mki67 Cerk Evi2a Tmprss2 Ly6d BC046401 Itgb2 S100a4 Pmaip1 Lcn2 Adcy7 Spp1 Vim Ifi211 Srxn1 BC016579 S100a8
Itga6 Igkv8-30 Cidea Apaf1 Plod2 Arhgef5 Ubd Mcub LOC100504837 Cdkn1a Lrtm2 Necap2 Cyba C3ar1 Ubtd2 Igkv6-23 Oasl1 Gpx7 Ighg2b Vil1 Igha Rab34 Ptger4 Ppl Capsl
Cap2 Pkm S100a6 Itgb8 Acot10 Lacc1 Rhoq Tc2n Mx1 Rragd Atp4a Fgf21 Tuft1 Fyb1 Ier3 Aida D330040H18Rik AA986860 Cdc42ep5 Mfge8 Myzap Cyp2b13 Clcf1 Postn Bmper
Cyp2b9 Cd34 Pls1 Itgax Ifit2 Cyp2b10 LOC102634034 Src Clec4a3 Cstb Itgam Ctss Npc1l1 Snx17 Ly6c1 Rell1 Rgs2 Acot2 Gipc2 Sla Dram1 Serpinb6b Slc44a4 Diaph3 Lpl
Slc39a4 Pygb Bicc1 Abhd1 Ucp2 Sirpb1a Card10 Twf2 Glis3 Ralb Mogat1 Ca2 Elapor1 Cmpk2 Pdlim2 Spmip11 Clec7a Dpt Igf2 Cybb Alpl Mogat2 Orm2 Clec4d Aif1
P2ry6 H19 Mgst2 Ifit1 Cldn7 Meg3 Ndrg3 Lgals3 Rhoj Bmp8b Casp1 Frmd6 Cgref1 Igfbp1 Il2rg Hexb Kcne3 Cdc42se1 Aldh18a1 Serpinb1a Ehd4 Scd2 Col4a2 Frk Il7r
Tm6sf1 Il1rn Cd14 Tor3a Jchain Ms4a6c Cxcl10 Sox4 Ackr3 Nedd9 2010109K09Rik 9330159M07Rik Gbp10 Slc6a8 Cd200 Tmem54 Oxct1 Phf11d Prelid2 Fgl2 E430024C06RIK Golm1 Oasl2 Gsn Gbp8
Anxa5 Rhbdf1 Cyp17a1 Sh3bgrl3 Niban1 Sirpa Isg15 AI467606 Cbr3 Igdcc4 Npdc1 Col6a3 Thbd Rgs10 Gas2l3 Col3a1 Tyrobp Crip1 Plek Pdk4 Casp4 BC023105 1110006E14RIK Basp1 Ndrg1
Camk2n2 Anxa13 Rasa2 Coro1a Plin4 Ms4a6d Acot9 Cd24a Col4a1 S100a9 Tlr13 Naip2 Vasp Pxmp4 Slfn4 Cyp4a14 Abcb1a Lpxn Fmo2

Down-regulated or lower (181):
1700012D01Rik, 2900064B18Rik, 4833411C07Rik, 4933438K21Rik, Aadat, Acadsb, Acsm1, Acsm5, AI195470, AI317395, Akr1c6, Amy1, Apcs, Asic5, Aspdh, Atosa, B3galt1, BC024139, Bcl6, Bdh2, C6, C730036E19Rik, C8a, C8b, Cadm4,
Cadps2, Capn8, Ccdc162, Ccdc25, Cd163, Ces1e, Ces3b, Clec2h, Cmah, Cnmd, Cyp1a2, Cyp2c23, Cyp2c37, Cyp2c50, Cyp2c54, Cyp2c70, Cyp2d13, Cyp2j5, Cyp2r1, Cyp39a1, Cyp4a12a, Cyp4f14, Cyp7b1, Cyp8b1, Dclk3,
Dct, Dio1, Dipk1a, Dmbt1, Dpy19l3, Egfr, Egr2, Elovl3, Enho, Esr1, Etfbkmt, Exph5, F11, Fam47e, Fgf1, Fmn2, Fos, Foxq1, Gas1, Rgs16, Glo1, Glt28d2, Glyat, Gm19696, Gm20319,
Gnat1, Gpld1, Grm8, Haao, Hamp, Hectd2os, Hes6, Hmgcs1, Hopx, Hsd11b1, Hsd3b2, Hsd3b5, Hspa1a, Idi1, Ido2, Igf1it, Igfbp2, Keg1, Klkb1, Kyat3, Lin7a, LOC100048884, LOC100504348, LOC102635020, Lrtm1,
Maob, Meiob, Mid1ip1, Mkx, Mn1, Moxd1, Mpp4, Msmo1, Mug1, Mug3-ps, Mup10, Mup3, Mup5, Myom2, N4bp2l1, Neb, Nlrp6, Nox4, Nrn1, Nudt7, Nxpe2, Obp2a, Ociad2, Omd, Paox,
Perp, Pfkfb1, Pglyrp2, Phlda1, Pigr, Polr3g, Pon1, Pou2af2, Ppp1r14a, Ppp1r3b, Rarres1, Rfx4, Rgn, Rpl17, Rtp3, S1pr5, Saa4, Sdr42e1, Sdr9c7, Serpina11, Serpina3k, Serpina4-ps1, Serpina9, Serpinf1, Slc10a1,
Slc10a2, Slc22a30, Slc22a7, Slc25a23, Slc26a1, Slc2a5, Slc3a1, Slc47a1, Slco1a1, Sntg2, Spsb4, Sucnr1, Sugct, Sult1b1, Sult2a8, Sult5a1, Susd4, Tcaim, Tedc2, Tex12, Thrsp, Tm7sf2, Trhde, Ttc39c, Ugt2b1,
Ugt2b38, Ugt3a1, Upp2, Wfdc21, Zfand4, Zfp445
